LJP006 MCF10A 3H-torin-1-0.12
Homo sapiens, Enrichr library LINCS L1000 Chem Pert

Set type: genes differentially expressed after treatment with a drug or compound
Resource: https://clue.io/

Up-regulated or higher (45):
- GATA3 (GATA binding protein 3)
- PLCB1 (phospholipase C beta 1)
- CHRDL1 (chordin like 1)
- PAPSS2 (3'-phosphoadenosine 5'-phosphosulfate synthase 2)
- AKR1C1 (aldo-keto reductase family 1 member C1)
- TGFBR2 (transforming growth factor beta receptor 2)
- TM4SF1 (transmembrane 4 L six family member 1)
- TFAP2B (transcription factor AP-2 beta)
- GSTP1 (glutathione S-transferase pi 1)
- ANXA11 (annexin A11)
- BASP1 (brain abundant membrane attached signal protein 1)
- TSC22D3 (TSC22 domain family member 3)
- CLU (clusterin)
- DSP (desmoplakin)
- PLEC (plectin)
- APOD (apolipoprotein D)
- ACKR1 (atypical chemokine receptor 1 (Duffy blood group))
- EGFR (epidermal growth factor receptor)
- IRS2 (insulin receptor substrate 2)
- PXDN (peroxidasin)
- AKR1C2 (aldo-keto reductase family 1 member C2)
- DKK1 (dickkopf Wnt signaling pathway inhibitor 1)
- CD52 (CD52 molecule)
- RAB31 (RAB31, member RAS oncogene family)
- KYNU (kynureninase)
- FLNA (filamin A)
- FAR2 (fatty acyl-CoA reductase 2)
- NT5E (5'-nucleotidase ecto)
- FABP4 (fatty acid binding protein 4)
- ALCAM (activated leukocyte cell adhesion molecule)
- FSD1 (fibronectin type III and SPRY domain containing 1)
- S100A7 (S100 calcium binding protein A7)
- CST3 (cystatin C)
- TFPI2 (tissue factor pathway inhibitor 2)
- SOX9 (SRY-box transcription factor 9)
- PGC (progastricsin)
- CYTH1 (cytohesin 1)
- RPL39L (ribosomal protein L39 like)
- KIF14 (kinesin family member 14)
- CLEC2B (C-type lectin domain family 2 member B)
- UCHL1 (ubiquitin C-terminal hydrolase L1)
- SELENOP (selenoprotein P)
- THBS1 (thrombospondin 1)
- PRAF2 (PRA1 domain family member 2)
- USP7 (ubiquitin specific peptidase 7)

Down-regulated or lower (21):
HSPA1A, SERPINB9, PLIN2, AEBP1, IGKV1-5, GATM, NR2F6, VEGFA, CDC25A, WASHC4, SPON2, IL1B, RGS2, GDF15, SUB1, SPAG4, JMJD6, HBB, CRABP1, ASS1, IGFBP5
